Organism: Homo sapiens
Source: Enrichr library LINCS L1000 Chem Pert
Set type: genes differentially expressed after treatment with a drug or compound
Resource: https://clue.io/

Up-regulated or higher (157):
ABCA4 ABCA6 ABI2 ADAP1 AOX1 AP1S1 APEH APOE ARIH1 ARPC2 ASPN ASRGL1 ATG9A ATP1B1 ATP6V0C ATP6V0E1 ATXN2L BTF3P11 C2CD5 CA3 CCDC30 CCHCR1 CDC14B CDH3 CDK13
CEP76 COLGALT2 CPD CREB3L1 DDX31 DERA DICER1 DMWD DNAI2 DNMT1 DUSP11 EI24 ENPP1 ERC2 ESR1 FBXO7 FBXO9 GAPDH GPC4 HACL2 HMBS HNRNPH2 IDH1 IDH3A IFT122
IL16 INO80B INTS9 KAZALD1 KBTBD2 KCND3 KCNJ12 KCNK5 KDM4A KIAA0509 KLHL9 KPNB1 KRT31 LAMP2 LOC145678 LOX LSM14A MAB21L1 MAP2K2 MARS1 MBNL1 MEAK7 MEIS3P1 MSX1 MT1G
MTMR7 NBR1 NCR1 NCR3 NPEPL1 NPR1 NPRL3 NQO2 NRTN NRXN2 ORC1 OSBPL7 PCLAF PDK3 PIGF PKLR PLCE1 PLEKHH3 PLP1 PLSCR2 PLXDC1 PLXNA1 PLXNB1 PODXL POLR2I
POLR3F PPP1R14B PPP2R5D PRPF18 PRX PTMA PYCR3 RABEPK RAD50 REEP4 RELB RFPL2 RFX1 RIMS2 RNASEH2A RPA1 RPA2 RPL18 RREB1 SIGLEC8 SIKE1 SLC17A2 SLC22A1 SLC27A3 SLC29A1
SLC30A10 SLC3A2 SNAPC3 SOD2 SOS2 SOX11 SPINK2 SPN SPPL2B SQLE SRC SRCAP SRPK3 SSTR3 SYNRG SYTL2 TAF1A TALDO1 TANC2 TAPBPL TBC1D1 TCF3 TDRD3 TM4SF1 VEGFA
WNT7A WSB2 ZNF329 ZNF365 ZWINT ZXDB ZXDC

Down-regulated or lower (72):
AADAC, ABCC8, ACYP2, ADCK2, ADCY2, ADGRB3, AGK, AKTIP, ALDH1A2, AMZ2, ARFIP2, ARFRP1, ARHGAP32, ARHGAP35, ARID5B, ARPC4, ARRB2, ASS1, ATF4, ATF7IP, ATP2C1, ATP5PB, BASP1, BBX, CBLB,
CD1B, CHD3, CHRNB1, CLEC7A, COL8A1, CPNE6, CRB1, CREM, CSGALNACT2, CUL9, CYP1A1, DAXX, DHRS2, DICER1, DLGAP1, DPYD, DSP, EIF5A, ELK4, EML3, EYA2, GHITM, GNG11, GPAA1, H1-1,
HBB, HCG4, HEATR1, HSD17B12, IQCH, LINC00574, LPAR2, MAPKAPK5, MELK, NUP62, PPIC, PPID, PRKAR1B, PTPN13, STAT5B, STX4, TRPV6, UBE3B, VAT1, ZNF79, ZNHIT2, ZNHIT6

Gene list: CPC006 HCC15 6H-importazole-60.0
